Gene set: AB-21-VE32_1uM
Species: Homo sapiens
Database: Harmonizome dataset NIBR DRUG-seq U2OS MoA Box Gene Expression Profiles
Description: Dose=1uM, Nvs-SM2, Splicing modulator targeting RNU1-4, SNRPC, RNU1-3, RNU1-2, RNU1-1 (Novartis, 136598218)
Link: https://pubchem.ncbi.nlm.nih.gov/compound/136598218
Set type: drug perturbation
Association: gene-drug perturbation associations by differential expression of gene following drug perturbation
Measurement: gene expression by RNA-seq

Increased expression (614):
SLC3A2, RCC1, UPP1, TMEM208, NNMT, ATP6V0B, CDPF1, SDC4, AVPI1, EIF4EBP1, ATAD3B, SLC25A21, GDF15, RPS15, SQSTM1, RPL18, C11orf24, CXCL8, SNU13, MAF1, RPL18A, CHAC1, ADRM1, NSUN5, RPL13A,
RPL37, PHLDA3, TRMT112, POMZP3, GNB1L, DDX39A, YDJC, C8orf33, TMEM52B, CIB1, SRMS, SLC25A6, NHP2, EMILIN2, CDC20, SELENOM, MAP2K3, NOP53, RPS19, PHB2, ARPC4-TTLL3, NUPR1, RPS5, TIMP1, NOP16,
PES1, BIRC3, RPL28, TRAP1, TIMM44, TIMM13, CCL3, TMEM109, MRPS26, MB, RPS2, BBC3, RACK1, SNRPB, IMPDH2, CSRP1, ENKD1, OSER1, CEBPB, MRPS34, ATF4, RPS9, MZT2A, COX6B1, BUD23,
RPL19, KRT34, CORO7-PAM16, COX5B, BLOC1S1, ZNHIT1, POLR2F, HSPBP1, RPS27, COMMD4, PQBP1, MRPL13, RPS10, LY6E, IL34, POP7, FAU, EXOSC5, TXNL4B, SYNGR2, TAGLN, EIF3C, PFN1, SLC52A2, NR4A2,
NFKBIA, SMAD3, POLR3H, BIRC5, TRAF1, CIAO2B, KIFC3, SLC25A39, ZNF593, AURKAIP1, KRT17, VPS28, NME1, IL23A, TRIM28, TMEM147, BRMS1L, CARD19, TAGLN2, FTL, TMEM9, AAMP, RBM8A, BUD31, TOMM40,
SH3BGRL3, TBCB, MED10, COASY, VPS51, ANKRD13D, MZT2B, TRPM2, SYTL3, SNX8, RPS3, CRYBG2, GADD45GIP1, NELFB, PSMB3, EMP3, EDF1, RPL29, UBA52, RPL35A, EIF6, IMP4, GPX4, NUDC, BCAT2,
EEF1AKMT4, PPIF, NXF1, PPP1R14B, FKBP2, NOSIP, NLE1, DEF8, SLC16A9, OGFR, PIH1D1, SRRT, RPL37A, SAA2, MAP7D1, SNRPB2, BAX, SCYL1, TNIP1, COMT, GUK1, MAFF, HMGA1, EIF3G, MRPL12,
EPHA2, PACSIN3, BOP1, SHMT2, LAYN, TIMM50, FKBP4, MRPL4, DPH2, POLR2I, HSD17B10, EIF5AL1, RPP21, NT5C, C8orf82, AP1S1, SSR4, FDXR, ALKBH7, BLVRB, COX6A1, FST, HAX1, CLTB, NELFE,
NEDD4L, RPL15, SMAGP, SCAF1, HSPB8, IFRD2, RPL41, ABHD14A-ACY1, NDUFA13, SERF2, AHSA1, CDT1, SELENOW, PRELID1, POLR1E, SERTAD1, CCNI, ATG4B, WDR13, LAMTOR1, GSK3A, ARHGEF19, EIF4A3, DERL1, POLR2E,
MYL12B, RPSA, CXCL3, WDR74, NECTIN4, MAGED2, KAT8, RUVBL2, HGS, SNRPC, RPLP1, BAD, MTHFD2, TM4SF1, MYBL2, NINJ1, COPE, SSNA1, NOC4L, KLF16, USB1, RHOF, COMMD5, NDUFS6, FDX2,
TANK, RELB, RANGAP1, CLPP, NPPB, NME1-NME2, SFT2D1, HNRNPA1, RPL7A, KLHDC7B, CCND3, PRDX5, EIF3D, ALG3, POLR1D, CENPM, POLD1, YIF1A, DCXR, IFITM2, DNLZ, UFD1, TK1, CREB3L4, SNRPD2,
RPL14, ATP5MC2, EIF2S3, RNASEH2A, LSM7, TRIB3, TUFM, PABPC4, YRDC, NTPCR, GIT1, MFSD2B, MCRIP2, PIM3, ATAD3A, TMED1, MLF2, MAFG, SPSB3, NDUFA3, ESRRA, UBL7, G0S2, CKB, POLDIP3,
RSL1D1, PCID2, PYCR1, ATF3, VGF, NR4A1, SLC25A38, BOLA2B, RPL38, NOB1, RRP9, BTG1, PIDD1, PCSK7, SDSL, IL32, NDUFB9, UBXN1, PSPH, COX4I1, POLR3K, DDX56, MCAT, CHLSN, FIBP,
NAA10, MAPKAPK3, AUP1, ATP5F1D, EIF1, RPS7, IPO4, YBX3, PPIH, ANKRD11, PFDN5, LAMTOR2, RNF181, GPX1, ARFGAP1, BIN1, TOM1, NDUFC2, MYO16, SLC25A19, RRAD, COQ8A, RBM42, PSMC2, PTCD1,
FARSA, RPUSD1, HIGD2A, SYPL1, UNC119, MSRB1, TRAF4, KISS1, PHLDA2, ETV4, NOL12, ITM2C, BSG, RPS18, NRBP1, EIF3K, RPLP0, SESN2, TKT, PSMB6, KCNH8, RNF126, CD44, TMEM160, RNF145,
DCTPP1, LTBR, PRMT7, SYS1, DRAP1, TAF10, CYB5R3, PSMC4, NEURL3, LRR1, AATF, CREBRF, MED22, GET4, MAZ, DUS3L, NDUFS8, ATOX1, TMBIM6, TFDP1, CCNE1, ACD, NR1H2, YIF1B, ZNF581,
ZFYVE19, HLA-E, CTDSP1, UBXN6, TNFAIP3, AIFM2, LUC7L, TIMM17B, CISD3, RNASEH1, PPP6R1, MXD4, SCO2, CTPS1, STAG3, TPI1, IFNGR2, EXOSC4, BCL7C, SHISA5, MRPS2, WDR46, SLX1B, TUBA1B, NFKBIB,
TXNL4A, KHDC1, ICAM1, MDH1, AP2S1, LAGE3, PUF60, ZFP64, TWNK, EIF3F, SH2B2, RPL4, PSMC3, UBB, NME4, WWC1, MAGI1, RANGRF, LIMK2, MT3, TAF6, CUTA, RAD23A, CD81, IL4I1,
SENP5, RPL31, PPP1R16A, CHMP1A, KATNB1, TSPAN14, TMEM222, TNFAIP1, SIRT7, PLK3, FXR2, LOC112694756, IDH3B, SYF2, RRP12, ARPC1B, SMOX, C19orf33, CACNB1, CHMP4C, TBL3, MOB2, ARF1, NUBP2, DVL1,
VSTM1, MID1IP1, SCAMP3, TMEM258, KRT6A, MAD2L2, MAFK, MEPCE, ARL9, CDK7, CD151, PNPLA2, CCDC51, ENO1, NIPAL3, CORO1B, METTL17, CSK, SGF29, RMND5B, CFAP58, GLRX3, GADD45A, AEN, OTUB1,
ANKS3, NDUFA11, LRWD1, IL24, RABGGTA, EEF1D, SYNJ2, RAB36, GPS1, PDRG1, IGFBP6, FAM241B, SPANXA1, DEDD2, RABEPK, E4F1, FIS1, SLC52A1, SNAPC4, POLR3D, RALY, CAPNS1, NFKBIE, RBM38, RNASEK,
WDR45, ILKAP, DUSP12, SACK1H, SLC1A5, GSTO1, RGS16, CLIC5, NFYC, OTUD5, TMED3, CDK2AP2, GSTP1, YWHAB, TMEM205, BCS1L, BRAT1, STAT5A, IKBKE, SIGIRR, UXT, ECSIT, NDUFS7, STAT3, ANKRD40,
FOSB, ACOT7, IMPDH1, DGUOK, ZP3, SACK1G, IL11, SDHAF1, HRAS, GRWD1, FGF21, RPS15A, SLCO4A1, RELT, PPP1R15A, MRNIP, TSC22D4, RHEBL1, ADGRE1, DHX30, PLCD3, HSPA8, RUSC2, CDC42EP2, RNF138,
TRAPPC3, DUSP3, INPP5K, COL11A2, ZFAND2A, TFIP11, LETM2, RPL30, PAFAH1B3, RPL8, GJB3, PHC2, TPM2, CRTC3, C1orf122, ZFYVE27, PPY, EMD, CTU1, DPM2, NOC2L, GMNN, TCAF2, CHMP2A, MTMR14,
KEAP1, DDX39B, GOSR2, CD63, TOMM22, ARG2, SZRD1, BAG1, FLYWCH1, RPLP2, DHX37, TUSC1, OAZ2, ANXA1

Decreased expression (638):
DHRS2 RRM2 JTB ZCCHC17 ID1 CYCS ANXA11 FHL2 CDCA4 KRT80 TPM1 FBXO9 DCBLD2 USP5 EXOC3 MAGED1 SEPTIN2 FBL SRSF3 ADD1 RPL32 PITPNB P4HA2 NAP1L1 ANXA6
ASAP1 KRT75 XRN2 LCMT1 SNX17 HNRNPM NAP1L4 TBCD RHOBTB3 GADD45B CDKN3 TOMM5 YBX1 PDXK PSMB1 DYNC1H1 SCD UBAP2L PEPD KTN1 GALE STAT1 CCDC3 BCAP31 SUN3
DENND5A ZNF580 UQCRC2 SERPINE1 RRP36 GXYLT1 VDAC2 CAP1 HCFC1R1 MPG TRPC4AP CAPN2 TMSB4X FDFT1 LOXL4 CHCHD3 SKA2 EDN2 TMEM37 FSTL1 ECI2 MUSK AHCYL1 DDX17 HIKESHI
CINP PPP3CA CDC6 RAD21 MBLAC1 CNFN OLA1 UNC45A SERPINH1 CDK14 WRNIP1 PRKDC SNX7 MPLKIP CXCL14 THEM6 TAF9 DPY19L1 CYB5B FOXS1 PEF1 KDM1A BTBD10 CRMP1 SYNGR3
MTHFD1L TMEM165 KIF3B IDH1 AHNAK2 SERPINB6 ATP5MC1 TMED10 WNT11 LMBR1 MPRIP ZNF83 SLC29A1 POLR2B GMPR2 MBOAT2 MMP2 DSN1 LOXL1 HMGB3 AKIP1 SNAP29 ZNF655 UBL4A PRPF38A
CNOT11 DLGAP5 CKAP4 CSE1L COQ9 NOL10 POLR1A MBTPS1 PIGU MMS19 HDGFL3 ACKR3 KLHDC2 QTGAL CDC25B PCLAF KDELR3 LMAN2L VPS41 TNS3 SHQ1 EIF2B3 C14orf119 IDH2 ZCCHC24
MYCBP2 RPN2 GNAS FAM114A1 MICOS10 EXT2 DNAJC1 EID1 TSPAN5 SEPTIN11 PPP1CC FIBCD1 MED19 SKP1 RFT1 BLMH RRM1 EMB LIN37 SIN3A MYH10 RCOR3 TMEM126A ACOT2 DCAF16
LMNB2 B9D1 PTDSS1 ZBED11 PHF19 FLRT2 DHCR24 TCF12 CCS PAQR4 LONP2 FHOD1 DEXI MOB1A AKT3 SLC12A7 GDF11 PRKCA EIF4A2 MN1 DYNC1I2 ZXDB SMAD5 SEC22A MANBAL
ACO1 ARL6IP1 BMS1 MBD5 ID3 GBE1 MTG1 ECHDC1 RANBP1 RNF144A ERG28 AGPS CDC27 MSMO1 OSBPL10 TSPO PTPRF PDXDC1 RPS27L LRPAP1 FAM20C LMCD1 DYSF ARMCX3 PRKCI
ACTR1B GAA MIMS2 C22orf39 ATP5F1A KPNB1 MCM3 CAB39 SUPT20H NDUFS1 TMEM69 RTN3 CPA4 HAPLN1 MRPL9 PEX2 CDCA8 MED27 NUDT2 DEGS1 PRAME EIF4EBP2 SCX BOLA1 HEXA
APOLD1 SERPINE2 INTS9 ARHGEF40 SRSF2 TMEM132A KRT10 NCF2 ACOT1 S100A10 RNF166 COQ6 ATG12 PINX1 PLCE1 BMP4 DYM UBE2L3 CHAMP1 USP34 MAGED4B DROSHA EPB41L2 WASHC5 SOX9
GLYAT IMMP1L PCLO ANXA5 SERINC3 UBE2V1 WFS1 EEFSEC AMDHD2 GLRX5 ASIC1 KNSTRN INTS4 NAPG CDKN2C BCAR1 NDUFA7 THY1 ERBIN COG5 DDTL IFI27L1 RBM3 LRRN1 PDIA6
SEPTIN8 STRN4 RAB31 CIAPIN1 SFXN2 SNAPC3 ALDH9A1 FADD GLS2 PIF1 TCEA2 SPARC RBBP7 ATP1B3 SLC41A1 CAPZA1 FBH1 PSMC3IP DIAPH1 GNS LRRC42 CKAP5 COMTD1 NEK6 NPEPPS
STAU2 NEURL1B CPSF4 NPRL3 HR SH3BP5 MRPL20 FBXO42 WNT6 DDAH2 HNRNPDL UCK2 ZDHHC8 ZNF260 COG1 SPAG5 SACK1D L1CAM AKR7A2 TLN1 RHOB ABHD14B HDAC5 KDELR2 MED24
METRNL CLPTM1L NASP NDFIP2 ANP32A WARS2 DNMT1 MICALL1 ZC3H14 PCDHB16 CCDC152 LSM14B KIF4A YWHAH ZCRB1 WIPF1 GNPAT ORAI1 PNMA2 NDUFS4 NFIB NPLOC4 ST13 MRPL57 HNRNPA2B1
TSLIG3B CLIC1 ATP11B CCDC167 KIFC1 ATPAF1 TRIM25 ABCB9 SF3B3 COL1A1 TRMU TPT1 SNAP23 PTPN21 RFC2 STX7 HSPA5 ACCS PXMP2 TMED5 SERBP1 IDI1 MAP3K20 MYL6 GFPT1
HIF1A CUL3 AFG3L2 ICMT ZNF875 JUND LFNG HUWE1 MMP14 GNB2 STEAP3 BOK LBR CHML RPL34 SYNPO COMMD3 CDC42BPA EIF4G2 HAT1 RDX SLC38A10 RBBP8 NES RAB11FIP4
SDC3 CAV1 DNPEP NUDT16L1 ZNF326 FZD2 MTHFD2L NFRKB WDR70 TAF7 TOP2A AMOTL1 TMEM126B VPS26A ARPC3 FLYWCH2 MPHOSPH6 SAMD4A UBIAD1 NSMCE2 C1orf50 CHD1L FAM3A ARHGAP19 AP3B1
PDZD2 RPP25L PPP2R1A AMZ2 NTAN1 PDIA4 GINM1 APPL2 CPT2 EHD2 BRICD5 PTMA TREX1 CLTC JPT1 LPCAT1 PRDX4 DIS3L PARVB PFN2 UBXN2B TFRC RAB32 FARP1 CBX1
ZDHHC4 METTL23 HERC2 SDK1 TSG101 TRIOBP KLK6 NOL9 PHF14 AGK MAP4K5 STK11IP FADS2 CTNNA1 SDF2L1 TRIP12 KIF20A SLC33A2 SHC1 PKN2 ELOVL5 HNRNPK VPS72 CLTA EIF4E3
EFR3A GCFC2 ARL3 CDKAL1 MRPL38 ADGRA3 CAPRIN1 SLC22A17 MRPS27 PHC1 N4BP1 CTNNBIP1 TMPO ARL4C VMP1 TLK2 PMEPA1 LDLRAD4 NAE1 DDX50 SRP68 COMMD3-BMI1 DYNC1LI2 NCAM1 DPY30
CERS6 CMIP FAM219A SEC62 CEP70 SOX4 ITGAV KLHDC10 PRKRA MRPL15 SF3B6 TMED9 HACD2 ARMH3 HJURP FAM162A ABLIM1 GPC4 UBE2H QSER1 MRC2 PCBD2 TPGS2 KRT8 DHX36
TCF25 ATF6 NSUN4 ORC3 SUMF1 TUBB6 BABAM2 MLST8 IFT57 C1orf198 PRPSAP1 GPC6 ATXN10 SLTM DNMBP GAS6 FRMD5 RPL22L1 HERPUD2 MAPK6 FEN1 WNT5B OAZ1 TSPAN3 BRD3
KCTD2 RFLNB COL5A1 COL4A1 NISCH ARFGAP2 SMAP1 SND1 ADGRG1 EIF2S2 MED14 LPCAT4 MAP2K5 PARK7 RXYLT1 SHISA9 EVL PHF20L1 VPS35L ARLN LRRN2 UGP2 IL10RB CANX SLC71A2
MRPS14 HMGB1 GATAD1 PCF11 MTDH MMP24 MYEOV TBC1D5 DIAPH3 WDR41 IGF2R REXO2 CENPE ZFHX3 DEMA1 SNRNP200 ZSCAN12 COMMD8 ACTA2 GOT2 EXOSC8 SVBP PLAC8 AMPH DNAJC13
MOXD1 MAPK1 MESD SYNGR1 UBE4B RECK MAN1A1 NDUFS2 UBE2F ANLN MBOAT7 PTPRN2 CRELD2
